# Methotrexate_NCI-H596

Organism: Homo sapiens
Source: Harmonizome dataset Tahoe Therapeutics Tahoe 100M Perturbation Atlas
Set type: drug perturbation
Association: gene-drug perturbation associations by differential expression of gene following drug perturbation
Measurement: gene expression by RNA-seq

Methotrexate perturbation in NCI-H596 cell line (Tahoe Therapeutics)

Increased expression (100):
CRIM1, UBA6, TMSB10, RBM39, HSPD1, CHD7, MAP2K4, GSK3B, CERS6, IGF2BP2, UBR5, DTNA, SRSF11, ADAM17, JARID2, GNAQ, RCOR1, SCD, SND1, ZNF638, GOLGA4, PARD3, VMP1, EIF4G3, ADNP,
NEBL, TRA2A, KDM3A, ATP2C1, SRRM2, TMEM41B, DSCAM, PABPC1, NPM1, ATP13A3, CHD1, SMG1, DYM, UBE2E2, ARHGEF12, DCUN1D4, HSD17B12, PDPK1, ARHGAP5, SERINC5, STRN3, USP34, LCOR, RPS6, ZNF644,
RAPGEF6, SFXN1, CABIN1, SAMD4A, YEATS2, SERINC1, PCBP2, YAP1, ITCH, USP9X, STAT1, ASH1L, RHEB, OSBPL8, MACF1, AGTPBP1, VPS13B, VAPA, SETD2, RERE, BRAF, CTNNA1, TBC1D22A, SETD5, QKI,
ESYT2, EEF2, USP25, VAPB, EXT1, RPL7, ZNF654, SRPK2, TSC22D2, TRPM7, DCAF6, USP47, RTN4, TBL1XR1, MEMO1, HMGA1, TEAD1, EGLN1, MTDH, WIPF2, HNRNPDL, HNRNPH1, MYO10, RPL12, SLC38A2

Decreased expression (100):
GBE1 IGF2 PDE4D PITPNC1 CD55 HSP90B1 EGFR FAM13A PSD3 HSPA5 PRKCA GNPDA1 ASPH GAPDH EFNA5 TPT1 ROBO2 PTPRM ELL2 ARID2 P4HB FNDC3B PDLIM5 GFPT1 SMC5
ERRFI1 GPC6 PDE10A NALF1 SEMA3A MAML2 SPAG9 RSF1 CDH11 BASP1 TFG COL5A2 VIM PLCB1 KYNU SEC31A RAB7A RPL15 AGAP1 PTMA EXOC6B UBXN4 WASF2 NEDD4L FNIP1
CXCL8 LPGAT1 ZMYND8 LIMCH1 RNF213 ACTG1 EIF1 ASAP1 RBMS3 AKT3 RAB10 MBNL1 MKLN1 RPS8 ZNF292 DCBLD2 SLC2A3 TPD52 FRY JMJD1C MBD5 BRWD1 ZCCHC7 HOOK2 SMAD3
CTBP2 RAI14 LRRFIP1 ERO1A BACE2 FMNL2 MCL1 RPL5 AP3B1 ERBIN RAD51B OGA FTL TPM3 PIBF1 FN1 CLTC PRELID2 GOLGB1 PKM NKD1 RPL23 PGK1 LRBA AKAP9
